Organism: Homo sapiens
Source: Enrichr library HDSigDB Human 2021
Set type: gene signatures collected for Huntington's disease research
Resource: https://www.hdinhd.org/

Genes (326):
AAK1 ABLIM3 ACHE ACTL6B ADCY1 ADCY7 ADD2 AKAP5 ANKRD34A APBA3 ARFGEF3 ARK2C ARPP21 ASPH ATP1A3 ATP2B3 BCL11A BCL11B BEND6 BHLHE22 BUB1B-PAK6 C1QTNF4 CACNA1B CACNA2D3 CALB1
CALB2 CALCA CALN1 CALY CAMK2B CAMK4 CAMKV CAMTA1 CBFA2T3 CBLN1 CBLN4 CCBE1 CCK CCKBR CCL27 CCN3 CD24 CDC42 CDH8 CDH9 CDHR1 CDK5R1 CDK5R2 CDKL2 CDKL4
CELF4 CELF5 CELF6 CEMIP CEP170B CERS6 CHGB CKMT1A CKMT1B CLSTN2 CLSTN3 CNKSR2 CNTNAP4 COL19A1 CORO1A CPLX1 CPNE4 CRACDL CRH CRMP1 CX3CL1 CXADR CXCL12 CYB561 CYP4X1
DDN DGKG DIRAS2 DMTN DOC2A DPP10 DYNC1I1 EFNA3 EGR3 ELAVL2 ELAVL4 ENC1 ENO2 EPHA3 EPHA7 ERC2 FABP3 FGF12 FGF9 FHOD3 FKBP1B FNDC9 FOXP1 FXYD7 GABRA1
GABRA5 GABRB3 GABRG2 GAD1 GALNTL6 GAP43 GDA GFRA2 GJD2 GLRA2 GNG2 GPR12 GPR22 GPR6 GPR88 GRB10 GRIN1 GRM7 GRP HECW1 HPCA HPCAL4 HS3ST2 HS3ST4 HS3ST5
HS6ST2 HTR1B HTR2C ICA1L ICAM5 IPCEF1 ISL1 ITPKA KALRN KCNA4 KCNAB1 KCNC2 KCNF1 KCNIP4 KCNK9 KCNQ2 KCNQ5 KCNS2 KCNV1 KIAA0319 KIAA1217 KRT12 L1CAM LAMP5 LDB2
LGI2 LIN7B LMO3 LMO7 LPL LY6H LYPD6B MAL2 MATK MCTP1 MEF2C MEG3 MEG8 MET MLIP MPPED1 MTUS2 MYO5B MYT1L NAP1L2 NAPB NECAB1 NEFL NEFM NELL1
NETO1 NEUROD1 NEUROD6 NEXMIF NPAS4 NPR3 NPTX1 NPTXR NRG3 NRGN NRIP3 NRXN3 NSG2 NTF3 NTNG1 NTS NWD2 NXPH2 OLFM1 OLFM3 PACSIN1 PAGR1 PAK6 PAQR9 PCDHA1
PCDHA10 PCDHA11 PCDHA13 PCDHA2 PCDHA3 PCDHA4 PCDHA5 PCDHA6 PCDHA7 PCDHA8 PCDHA9 PCDHAC1 PCDHAC2 PCP4 PCSK2 PDE10A PENK PFKP PGM2L1 PHF24 PLCXD3 PLPPR4 PNMA2 PPFIA2 PRDM8
PRKAR1B PRKCG PRMT8 PRRT2 PTCHD1 PTPRK RAB15 RAB3C RAMP3 RASGEF1A RASGRF1 RASGRF2 RASL10A RASSF5 RBFOX1 RBFOX3 RELN RGS4 RHOV RSPO2 RUNX1T1 RYR2 SATB2 SCG2 SCN1A
SCN2A SCN2B SCN3A SCN3B SEMA3A SEMA3C SEPTIN6 SERPINI1 SERTAD4 SILC1 SLA SLC10A4 SLC12A5 SLC17A6 SLC2A14 SLC2A3 SLC32A1 SLC4A10 SLC6A15 SLC6A17 SLC6A7 SLC7A14 SLC7A8 SLC8A1 SLCO5A1
SMIM17 SNAP25 SNCA SNHG11 SNRPN SNURF SOSTDC1 SPHKAP SPOCK1 SST SSTR2 ST8SIA2 ST8SIA4 STMN2 STX1A SULT4A1 SV2B SYN2 SYN3 SYNGR3 SYNPR SYP SYT1 SYT13 SYT16
SYT4 TAC3 TBC1D30 TBR1 TENM2 TLCD3B TMEM130 TMOD3 TMSB10 TRANK1 TRHDE TRHR TTC9 TTR TUBB3 UBE2QL1 UNC13A UNC5D VGF VIP VSNL1 VSTM2A VWA5A VWC2L YDJC
ZNF804A

Gene list: Definite Neuron-Enriched Genes PMID18171944
Study: PMID:18171944
